Gene set: BRD-K29395450_PIK-93_HCC515_24_h_3.33_um
Species: Homo sapiens
Database: Harmonizome dataset LINCS L1000 CMAP Signatures of Differentially Expressed Genes for Small Molecules
Set type: small molecule perturbation
Association: gene-small molecule associations by differential expression of gene following small molecule perturbation
Measurement: gene expression by L1000 assay

Increased expression (41):
- AREG (amphiregulin)
- CYP4B1 (cytochrome P450 family 4 subfamily B member 1)
- FXYD2 (FXYD domain containing ion transport regulator 2)
- PRSS3 (serine protease 3)
- NEFL (neurofilament light chain)
- BEX1 (brain expressed X-linked 1)
- STX1A (syntaxin 1A)
- SCPEP1 (serine carboxypeptidase 1)
- ANK3 (ankyrin 3)
- HBEGF (heparin binding EGF like growth factor)
- RIPK4 (receptor interacting serine/threonine kinase 4)
- PNMA2 (PNMA family member 2)
- ARNT2 (aryl hydrocarbon receptor nuclear translocator 2)
- H2BC5 (H2B clustered histone 5)
- IGFBP6 (insulin like growth factor binding protein 6)
- TMX4 (thioredoxin related transmembrane protein 4)
- SLC25A6 (solute carrier family 25 member 6)
- EFNB2 (ephrin B2)
- TMPRSS3 (transmembrane serine protease 3)
- RPS4Y1 (ribosomal protein S4 Y-linked 1)
- ADGRG2 (adhesion G protein-coupled receptor G2)
- TSPAN8 (tetraspanin 8)
- FLRT3 (fibronectin leucine rich transmembrane protein 3)
- TESC (tescalcin)
- RAB4A (RAB4A, member RAS oncogene family)
- DUSP4 (dual specificity phosphatase 4)
- COXFA4L2 (cytochrome c oxidase hypoxia associated subunit FA4L2)
- HOXC6 (homeobox C6)
- IRAG2 (inositol 1,4,5-triphosphate receptor associated 2)
- FKBP1B (FKBP prolyl isomerase 1B)
- SPINT2 (serine peptidase inhibitor, Kunitz type 2)
- MINDY1 (MINDY lysine 48 deubiquitinase 1)
- HES1 (hes family bHLH transcription factor 1)
- CA12 (carbonic anhydrase 12)
- WLS (Wnt ligand secretion mediator)
- 1060P11.3
- HOXC10 (homeobox C10)
- CHST11 (carbohydrate sulfotransferase 11)
- SOX9 (SRY-box transcription factor 9)
- ENDOD1 (endonuclease domain containing 1)
- H1-2 (H1.2 linker histone, cluster member)

Decreased expression (59):
- COL15A1 (collagen type XV alpha 1 chain)
- BAG3 (BAG cochaperone 3)
- NLRP2 (NLR family pyrin domain containing 2)
- LRRC15 (leucine rich repeat containing 15)
- GBP1 (guanylate binding protein 1)
- CBR3 (carbonyl reductase 3)
- TCF4 (transcription factor 4)
- HIGD1A (HIG1 hypoxia inducible domain family member 1A)
- LTF (lactotransferrin)
- TF (transferrin)
- PTPRD (protein tyrosine phosphatase receptor type D)
- AEBP1 (AE binding protein 1)
- COL5A1 (collagen type V alpha 1 chain)
- HPRT1 (hypoxanthine phosphoribosyltransferase 1)
- THBS1 (thrombospondin 1)
- NPY1R (neuropeptide Y receptor Y1)
- EAPP (E2F associated phosphoprotein)
- TBX3 (T-box transcription factor 3)
- CXCL12 (C-X-C motif chemokine ligand 12)
- TRPS1 (transcriptional repressor GATA binding 1)
- PUS7 (pseudouridine synthase 7)
- FABP4 (fatty acid binding protein 4)
- TXNDC9 (thioredoxin domain containing 9)
- MT1E (metallothionein 1E)
- GATA2 (GATA binding protein 2)
- COL1A1 (collagen type I alpha 1 chain)
- FILIP1L (filamin A interacting protein 1 like)
- COMP (cartilage oligomeric matrix protein)
- ADH1B (alcohol dehydrogenase 1B (class I), beta polypeptide)
- ADIPOQ (adiponectin, C1Q and collagen domain containing)
- C3 (complement C3)
- MFAP4 (microfibril associated protein 4)
- CCP110 (centriolar coiled-coil protein 110)
- PSMA6 (proteasome 20S subunit alpha 6)
- FGFR3 (fibroblast growth factor receptor 3)
- NAMPT (nicotinamide phosphoribosyltransferase)
- ARHGAP5 (Rho GTPase activating protein 5)
- GYG1 (glycogenin 1)
- IGHM (immunoglobulin heavy constant mu)
- SLC39A14 (solute carrier family 39 member 14)
- MSMB (microseminoprotein beta)
- PLXNC1 (plexin C1)
- LAPTM4B (lysosomal protein transmembrane 4 beta)
- MYH10 (myosin heavy chain 10)
- HSPH1 (heat shock protein family H (Hsp110) member 1)
- LAP3 (leucine aminopeptidase 3)
- SPTSSA (serine palmitoyltransferase small subunit A)
- SERPINA3 (serpin family A member 3)
- COL11A1 (collagen type XI alpha 1 chain)
- SPON1 (spondin 1)
- PTGIS (prostaglandin I2 synthase)
- NR1D2 (nuclear receptor subfamily 1 group D member 2)
- CYCS (cytochrome c, somatic)
- ADAM12 (ADAM metallopeptidase domain 12)
- BAG2 (BAG cochaperone 2)
- SULF1 (sulfatase 1)
- MFAP5 (microfibril associated protein 5)
- HSD17B6 (hydroxysteroid 17-beta dehydrogenase 6)
- RGS2 (regulator of G protein signaling 2)
